# BRD-K77830450_-666_MCF7_6.0_h_10.0_um

Organism: Homo sapiens
Source: Harmonizome dataset LINCS L1000 CMAP Signatures of Differentially Expressed Genes for Small Molecules
Set type: small molecule perturbation
Association: gene-small molecule associations by differential expression of gene following small molecule perturbation
Measurement: gene expression by L1000 assay

Increased expression (71):
G0S2 RNASE1 MYC SLC26A2 CHGB CAPG SH3BP5 COL1A2 BEX1 CA2 UGT2B28 PRKAR2B HOPX ENPP2 NSG1 NPTX2 PAPSS2 DEPTOR ECHDC3 RARRES2 GLRX IER3 AMDHD2 MXRA7 CAP2
TIMP1 NETO2 ITGBL1 AREG VCAN HOXA5 GLDC ASPH BCL2 OLFM4 BASP1 GALNT6 VIM GPX3 IGFBP3 GREM1 KDELR3 AOX1 RAP1GAP TFAP2A CRABP1 CEACAM5 FIS1 CD24 MSMO1
LXN IFITM2 COL1A1 CYP1B1 CXCR4 DUSP4 PCP4 SPARC SKAP2 IFITM1 IFITM3 GPD1L ITGB5 SORL1 LPGAT1 MCAM CRABP2 TFF3 CDKN1B 1060P11.3 CEMIP2

Decreased expression (25):
NRCAM, COL7A1, MAGEA6, DKK1, GBP1, SHB, CAST, ECM1, CCND2, CXCL11, TDO2, MYBPC1, HSPA1A, DPYD, SCEL, GABRP, NXN, AMIGO2, C1orf116, CHAC1, ANXA1, SLCO1B3, TMPRSS2, IGF2BP3, DMD
